Gene set: Sapanisertib_NCI-H1573
Species: Homo sapiens
Database: Harmonizome dataset Tahoe Therapeutics Tahoe 100M Perturbation Atlas
Description: Sapanisertib perturbation in NCI-H1573 cell line (Tahoe Therapeutics)
Set type: drug perturbation
Association: gene-drug perturbation associations by differential expression of gene following drug perturbation
Measurement: gene expression by RNA-seq

Increased expression (100):
KCNMA1, SLTM, EEF2, FTH1, GBE1, ARIH1, PCBP2, DTNA, HSPA8, ITGA2, PABPC1, HIVEP2, NFKBIA, NEDD4L, EEF1A1, RPL3, HMGA2, ARRDC3, DNAJC3, ABTB2, HOOK2, ANXA5, ETS1, SAMD4A, BNIP3L,
IGF2BP2, PAPOLA, HNRNPA1, RPS2, SLCO4A1, RPL7, DOCK4, BMP6, SPAG9, FNIP1, P4HB, PER3, SFPQ, ELOVL7, FLT1, MSN, RPS7, HNRNPDL, SCFD1, RPS8, ATP2C2, GLS2, OGT, SLC35F5, RPS12,
ELK4, ZEB1, NGLY1, GULP1, SIK3, ITPR3, MAP3K13, EEF1G, RUNX1, BACE2, NPM1, NPTN, UBA6, MANBA, SPCS2, ADAM17, PGM3, NFKB1, DNAJB11, ARHGAP31, FBRS, C1D, HSP90AB1, C3orf52, HYOU1,
NT5E, EIF2A, IGSF9B, MYO5B, PPP1R15A, SRP54, COPA, PMM2, SLC9A1, ARFGEF3, SEC24A, GPATCH2L, TRAM1, B3GNT5, COG6, AJAP1, SLC2A1, MYH9, FXR1, SEC24D, CAPZA2, LRRC8C, ACTN1, MCL1, DOCK1

Decreased expression (100):
GAPDH, TXNRD1, EGFR, ERO1A, TMSB10, ASPH, CAV1, PTPRM, LMO7, GPRC5A, PDE4D, MT2A, OSMR, LRP1B, EFNA5, ANXA2, PKM, LAMC2, CEACAM6, CYP24A1, ZMYND8, PHLDB2, S100A10, NAMPT, SLC7A11,
SEMA3C, LAMA4, RAB27B, H1-0, SLC38A1, MYOF, RNF213, AHNAK, DOCK5, ARHGAP32, PM20D1, CPE, CXCL8, GRAMD1B, AGAP1, YWHAZ, PITPNC1, GPC6, CST3, MYL12A, IGFBP5, RAB10, ACTG1, LDHA, VCL,
PATJ, TMTC2, SCEL, CCND1, ACSL3, LOC112694756, AKR1C1, VOPP1, DSPP, MAML3, PTMA, SEMA4B, RIMS2, EGR1, TBC1D8, KRT7, IGFBP3, NCOA3, FTL, SEC61G, SLC38A2, PGK1, FOXP1, KRT8, RICTOR,
IGF1R, ANKRD12, HLA-B, FNDC3B, MT1X, TES, PARP14, CD55, PRRC2C, STAT1, BZW1, EIF4G3, ENO1, SCD, CTNND1, NPAS2, B2M, IFI6, CCSER1, THSD4, NTN4, IER3, TPT1, PDLIM5, NCOA7
